Organism: Homo sapiens
Source: Enrichr library LINCS L1000 Chem Pert
Set type: genes differentially expressed after treatment with a drug or compound
Resource: https://clue.io/

Up-regulated or higher (159):
ABCA1, ABI2, ADA, ADAMTS8, ADCK2, ADRA1A, AGER, ALDH1L1, APOBEC3A, ARHGAP19, ARHGAP33, ARHGAP35, ATP2A3, ATXN1, ATXN2L, AURKA, BRD3OS, C11orf71, CAST, CBLB, CCDC59, CCT8, CD44, CD84, CLCNKB,
CLEC16A, CMAS, CPNE6, CYP1A2, DCAF11, DECR2, DICER1, DIMT1, DIPK2B, DLEC1, DOCK9, DPF2, DPT, DPYSL4, DTX2, EHD2, EN1, EPS15, FAM234B, FBLN2, FKBP1A, FSD1, GAPDH, HSPA1L, HUNK,
HUS1, IFNW1, IGFALS, IGHM, IGKC, IL12A, IL16, IL17RC, IL22RA1, INF2, ING1, INPP5B, INVS, IQSEC3, ITGA1, ITGA10, ITGA2B, ITGA5, ITGBL1, ITM2B, ITPK1, JAK3, JMJD7, KCNJ12, KCNK5,
KDM4A, KDM5B, KERA, KIAA0509, KIF18B, KIF22, KIRREL1, KRT19P2, KRT4, LAMP2, LMO4, LOC100508797, LOX, LRP3, LTBP4, MACO1, MAP3K7, MAP4K1, MAPRE3, MIS18A, MPP3, MSX1, NAP1L1, NASP, NCAM1,
NEU2, NOS2, NPAS2, NPR2, NPR3, NPTN, NR0B1, NR0B2, NR3C1, NR4A3, NRP1, NRTN, NTRK3, OGFRL1, OLFML2B, OPRPN, OPTN, PATJ, PCMT1, PDE4DIP, PHKB, PKLR, PPFIBP2, PPIA, PRCP,
PRDM5, PRKCI, PRNP, PRUNE1, PTK2B, PTMA, QKI, REEP5, RNF34, RTN3, SEC63, SHTN1, SYTL2, TAX1BP1, TBX10, TCF12, TCF3, TFCP2, THAP9, TIMP3, TM4SF1, TMEM161A, TMPRSS3, TNFRSF11B, UBE2C,
UBQLN2, UMPS, UTP14A, WFDC8, WSB1, WWOX, XK, ZBTB24, ZNF646

Down-regulated or lower (113):
AAK1 ABCC6 ABCF1 ADGRB3 AGL AMACR APOC4 APOD APPBP2 ARHGAP25 ARL15 ARL4C ASAP3 ATXN7L1 BABAM2 BCAT1 BHLHE40 BRCA2 BTC C2 CACNB1 CALM1 CAPRIN1 CARTPT CASP3
CBFB CCDC33 CCDC40 CCL5 CDK14 CDV3 CENPC CEP83 CHI3L1 CHIC2 CIB2 CLN3 COL8A1 CPNE6 CRYGC CSPG5 CTSS CYP2A7 DAG1 DAXX DDR1 DDR2 DEPDC5 DHRS2 DNAH17
DNAJC4 DNTTIP2 DPY19L2P2 DYRK1B EED EEF1D EHMT1 EIF1AX EML3 EPHA3 EPM2A ESRP2 ESRRA ESS2 FAM120A FERMT2 FKBP4 FOXA2 GAD1 GAR1 GATA3 GFI1B GFRA2 GP2 GPRC5B
GRIN1 GRIN2C GRN HADHB HEG1 HFE HNRNPH2 HOXA10 HSD17B11 ICAM1 INPP1 JMJD6 KAT6A MAP3K4 NALF2 NPRL2 PAICS PHGDH PLK1 PSMC6 PSMD2 PVRIG RAB27A RNMT SLC35F6
STAT5B STK25 STX1A TIMP2 TNFRSF4 TXNL4B YJU2 ZNF862 ZNF91 ZSCAN12 ZSCAN16 ZYX ZZEF1

Gene list: CPC008 A375 24H-BRD-K01896723-10.0
